CPC019 MCF7 6H-BRD-K58479490-10.0
Homo sapiens, Enrichr library LINCS L1000 Chem Pert

Set type: genes differentially expressed after treatment with a drug or compound
Resource: https://clue.io/

Up-regulated or higher (39):
CIZ1 CCL25 CLTA DSG2 ZP2 CHRDL1 C2CD5 CALCRL CDH3 ASRGL1 BATF DHRS12 MVB12B ERG28 TCF21 CARMIL1 NAXD CLPX GMNN DNAJC9 CDK2 TRIM13 CR2 GYG2 NOTCH1
ZNF839 CDC20 GNB5 DICER1 BTF3P11 SPP1 ADH5 EP400 VPS26C SLC27A3 NR2E3 CA12 ARHGAP28 CACYBP

Down-regulated or lower (8):
CACNA1I EIF4E2 FKBP4 GATA1 HOXA10 NIPSNAP2 NOSIP SH3BP5
